LJP008 A375 24H-VE821-3.33
Homo sapiens, Enrichr library LINCS L1000 Chem Pert

Set type: genes differentially expressed after treatment with a drug or compound
Resource: https://clue.io/

Up-regulated or higher (25):
- TFPI2 (tissue factor pathway inhibitor 2)
- PLA2G2A (phospholipase A2 group IIA)
- RETREG1 (reticulophagy regulator 1)
- LGALS3BP (galectin 3 binding protein)
- HMOX1 (heme oxygenase 1)
- GDF15 (growth differentiation factor 15)
- ELF3 (E74 like ETS transcription factor 3)
- TCTA (T cell leukemia translocation altered)
- PLIN2 (perilipin 2)
- RGS1 (regulator of G protein signaling 1)
- ADIRF (adipogenesis regulatory factor)
- HTR2B (5-hydroxytryptamine receptor 2B)
- RNASE1 (ribonuclease A family member 1, pancreatic)
- ECM1 (extracellular matrix protein 1)
- BTG2 (BTG anti-proliferation factor 2)
- RRAGD (Ras related GTP binding D)
- ME2 (malic enzyme 2)
- MVP (major vault protein)
- ID4 (inhibitor of DNA binding 4)
- MXRA7 (matrix remodeling associated 7)
- HBB (hemoglobin subunit beta)
- PHYH (phytanoyl-CoA 2-hydroxylase)
- CYB5A (cytochrome b5 type A)
- SPP1 (secreted phosphoprotein 1)
- CCND2 (cyclin D2)

Down-regulated or lower (49):
CD1E CHI3L1 COL1A2 COL6A3 CRIM1 CSGALNACT1 CTSZ DKK1 DST EPB41L2 FCGR3B GLUL H2BC8 HSPA8 HSPD1 IFITM3 IL1R2 KIF20A KPNB1 KRT14 KRT17 KRT5 KRT7 LMNB1 MAP4K4
PDIA3 PI3 PXDN RAD23B RARRES1 RGS2 S100A7 S100A9 SCGB2A2 SERPINA1 SERPINA3 SERPINB5 SH3BP4 SORL1 STC1 TACSTD2 TLR4 TNFAIP6 TOP2A TPM1 TRIB2 TRIM29 YWHAE ZFP36L2
